Organism: Homo sapiens
Source: CM4AI KOLF21J CRISPRi Gene Perturbation Atlas, Harmonizome

Up-regulated genes (238):
ABCA8, ADAD2, ADAMTSL2, AFF2, AFTPH, AGFG2, AHSG, AKAP13, AKR1B15, ANGPTL6, AQP1, ARHGAP12, ARMC12, ARR3, ART1, B3GNT9, BCAS2, BPIFB1, BSX, C11orf91, C9orf57, CABCOCO1, CARD9, CC2D2A, CCDC163,
CCDC198, CCN5, CCR9, CD34, CD6, CD68, CDC34, CDH17, CDH2, CDK5R2, CFAP184, CFAP44, CFAP73, CHN1, CHRNB2, CHRNG, CHST3, CLDN2, CLEC6A, CNTN3, COL20A1, COMP, CPA2, CPAMD8, CPHXL2,
CRHBP, CSPG4, CTF1, CTIF, CTSF, CX3CR1, DGKD, DIRAS3, DLX3, DLX5, DRC11L, EDN3, EFCAB12, ERAS, ERCC5, ESAM, EVA1C, EXOC6B, FAM117B, FAM163A, FAM178B, FAM180A, FAM186B, FAM240A, FAM3D,
FBRS, FBXO40, FIBP, FKBP6, GADL1, GBP4, GDF9, GEMIN2, GET1, GPR142, GPR179, GRIN3A, GTF3C1, GYS2, GZMM, H2BC8, H3C13, HGFAC, HIC1, HMGN4, IL33, IL9R, INHBC, IRAG2, ITGAM,
ITIH6, ITPKA, ITPKB, IZUMO3, JAML, KCNA2, KCNA5, KCNE4, KCNV1, KLHL41, KLK11, KLK6, KRTAP12-2, LAMC1, LDHC, LINGO1, LRRC10B, LRRC46, LRRC66, LY6G6C, LYZL4, MAB21L3, MAJIN, MAP3K1, MAP3K19,
MDGA2, METTL21A, MIMS1, MMP3, MOAP1, MOS, MRGPRX3, MSC, MYL12B, MYL2, MYOM2, NAPSA, NECTIN4, NLRP13, NPIPA9, NRGN, NUTM2B, OOSP4B, OR4D5, OR9H1, OSTN, PANO1, PAX9, PCDHGA5, PCYOX1,
PDZD2, PDZD9, PFDN1, PLIN1, PNLIPRP2, PON1, PRELP, PRH2, PRKRA, PRPH, PRTN3, PTCRA, PYHIN1, RBBP8NL, REPS2, RHPN2, RIBC1, RIC8A, RIPPLY2, RNF212B, ROBO1, RSPH10B, RTL5, RTN4RL1, RXRG,
S100A1, S100Z, SAMD5, SCNN1B, SCNN1D, SERPINB3, SERTM2, SH2D6, SH2D7, SH3RF3, SHD, SHISA9, SHOX2, SIM1, SIX6, SLC12A6, SLC22A14, SLC23A1, SLC26A4, SLC43A2, SLC5A11, SLC6A13, SLX1B, SPMAP2L, STKLD1,
SULT4A1, TANC2, TAS1R1, TAS2R43, TBC1D26, TBXA2R, TEX12, THAP12, TMC2, TMEM238L, TMEM260, TMIE, TMPRSS11F, TMPRSS13, TMPRSS4, TPP1, TREH, TRIM74, TRMO, TRPV3, TSGA10IP, TSPAN32, TXNL1, UCP3, UEVLD,
UPK3A, UROC1, USP50, UTP18, VSX1, WDR35, WFDC6, WNT10B, ZEB2, ZFAT, ZNF140, ZNF831, ZNF843

Silenced gene: SMIM10
